Organism: Homo sapiens
Source: Enrichr library LINCS L1000 Chem Pert
Set type: genes differentially expressed after treatment with a drug or compound
Resource: https://clue.io/

Up-regulated or higher (6):
- TNFRSF4 (TNF receptor superfamily member 4)
- GOLGB1 (golgin B1)
- ADAM20 (ADAM metallopeptidase domain 20)
- GNA11 (G protein subunit alpha 11)
- CDH2 (cadherin 2)
- ECEL1 (endothelin converting enzyme like 1)

Down-regulated or lower (19):
ALDH18A1 ATP2B2 BRD3OS CDC27 CHMP3 CLCNKB DNMT1 HTR5A IFNA2 IFT81 INTS9 IRF5 ITGA2B ITGB3 MARS1 NQO2 SFRP1 SSTR3 SYNRG

Set: CPC003 PC3 24H-enalapril maleate-10.0
